# Sulfatinib_CHP-212

Organism: Homo sapiens
Source: Harmonizome dataset Tahoe Therapeutics Tahoe 100M Perturbation Atlas
Set type: drug perturbation
Association: gene-drug perturbation associations by differential expression of gene following drug perturbation
Measurement: gene expression by RNA-seq

Sulfatinib perturbation in CHP-212 cell line (Tahoe Therapeutics)

Increased expression (100):
LPIN1 NRG1 HSPA5 MDM2 PCDH9 GULP1 ACSL3 SOS1 LSAMP HNRNPU SSBP2 HELZ COL3A1 MEF2A MYCN RNF145 SRSF1 MEIS2 DDX1 RUNX1T1 WAC DLC1 RALYL PTPRD CD46
SLC8A1 ZMIZ1 PLPP1 HSP90AB1 ENPP2 PPP2R2A DSCAM KMT2C BCLAF1 USP9X CADM2 BIRC6 PLCB1 PDE3A CDH10 DHX15 LGR5 CNOT1 AFF4 HNRNPR PRKD1 AHNAK KCNMA1 CEP85L NRIP1
EEF1A1 AUH ZNF292 LRBA SLC35F3 ANKS1B UBR5 SCAF4 MYLK PSD3 SLC35F5 DHX9 ADAMTS9 AKT3 DDR2 PDS5A TIAL1 NCAM2 SKIC3 IGF1R HNRNPK WBP11 ASCC3 MGAT5 FDXR
HOXD3 CAMTA1 LUC7L2 XPO1 CARD16 ZFC3H1 ANGPT1 MARCHF6 UBQLN1 LRFN5 SPPL3 TRIM9 MED13L TPP2 RPL4 OGA ANKRD28 CDK17 TRMT11 FNDC3B PPM1D ATL2 RPL3 GPC5 CSDE1

Decreased expression (100):
GAPDH, IGF2, VIM, RPS6, AKAP12, PLAT, RPL23, PTMA, RPLP1, RPL38, NFAT5, EIF1, B2M, BPTF, RPL35A, RPL19, NDRG1, PABPC1, P4HA1, ACTG1, EXT1, HSP90B1, RPS19, FTL, FMN1,
TMSB10, RPL12, VCL, NUCKS1, TPT1, P4HB, RPS12, VMP1, RPS24, RPS2, GLG1, STC1, EGR1, HILPDA, RPL37A, RPS17, RPL34, RPL7A, RPL37, RPL31, TOP2A, RPL26, EPAS1, S100A9, EEF2,
GNAS, SLC25A37, RPL18, LIMS1, PCBP2, IER3, BCAS3, RACK1, RPS3, RPL36, RPS11, RPS5, RPL32, TAF15, RPS8, RPL8, S100A6, PKM, SPARC, RPS25, RPS14, TPM4, BICD1, IFI16, RTN4,
NAP1L1, H3-3B, DNMBP, STAT1, TOMM20, DCAF7, RPS27, RBM25, PHF21A, TPST1, MCL1, RPLP0, PRRC2C, GBE1, TPM1, RSL1D1, EIF2AK2, RPS10, PARP14, RPS23, RPL28, LPP, LRRFIP1, GREM2, RPL9
